Gene set: K562 TIE2 KINASE INHIBITOR 10UM 24H
Species: Homo sapiens
Database: Enrichr library Sciplex Drug Perturbation Signatures 2025
Set type: genes differentially expressed after treatment with a drug or compound
Resource: https://jaspar.elixir.no/

Up-regulated or higher (497):
ABCA3, ABCC1, ABCE1, ABHD18, ABI1, ABI2, ACAP2, ACTG1, ACTN4, ACYP2, ADAM10, ADAMTS14, ADAR, ADARB1, AFF1, AFF4, AGO3, AGPAT1, AGPS, AHI1, AK1, ANGPT1, ANK3, ANKRD17, ANKRD23,
ANKRD28, ANKS1A, ANTXR2, APOE, AQR, ARHGAP11B, ARHGAP24, ARHGAP35, ARHGAP5, ARHGAP6, ARHGEF12, ARHGEF2, ARID1A, ARID4B, ARIH1, ARRB1, ASAH1, ASCC1, ASRGL1, ASXL2, ATF6, ATG7, ATP6V0A1, ATP6V1H, ATXN7L1,
BABAM2, BAZ1B, BCAS2, BCL2L1, BCL2L13, BICRAL, BLTP1, BMP2K, BMS1, BPTF, BRAF, BRIP1, BUB1B, BUD23, CALN1, CALU, CAPN2, CAVIN1, CBFA2T2, CBL, CCDC18, CCDC57, CCM2, CCNY, CDC42BPA,
CDC42BPB, CDCA2, CDH12, CDK12, CENPE, CENPK, CENPP, CEP192, CEP250, CEP350, CEP89, CERT1, CFAP161, CHCHD3, CKAP5, CLASP1, CLASRP, CLCN3, CLCN5, CLIC1, CLIC2, CLNS1A, CLOCK, CLPX, CLSTN1,
CLTCL1, CLYBL, CMC4, CMIP, CNKSR3, CNOT2, CNOT4, CNTNAP2, COMMD1, COQ5, COX4I1, COX6C, CPEB1, CPED1, CRADD, CRK, CTBP2, CYRIB, DCAF13, DDI2, DDX3X, DENND4C, DHX57, DLG1, DNAAF9,
DNAJC16, DNAJC24, DNAJC5, DOCK11, DOCK2, DOCK8, DRC8, ECI1, EDEM3, EEIG2, EFCAB14, EGFL7, EIF2AK2, ELF2, EMSY, ENOX2, ENSA, ERGIC1, ETV6, EVI5, EXOC4, EXOC6, FAF1, FAM120B, FAM133B,
FAM222B, FANCB, FANCI, FBXL20, FEM1B, FGF13, FRS2, GABRG3, GAD1, GALK2, GART, GATAD2A, GDA, GIT2, GLB1, GLE1, GMDS, GOLGA4, GPC5, GPR107, GTF2H3, H2AC6, H3-3B, HAT1, HDLBP,
HERC1, HERC4, HIC2, HIP1, HIPK1, HMBOX1, HMG20A, HMGXB3, HMMR, HMOX2, HNRNPF, IGF2BP1, IL12RB2, INO80, INTS6L, INTS9, INVS, ITGB1, ITPR1, ITSN1, KCTD11, KIAA1958, KIAA2013, KIF14, KIF18A,
KIF18B, KIF1B, KIF2C, KIFC3, KMT2C, KRIT1, LARP1B, LARP4, LCORL, LDLRAD3, LGR4, LMNA, LNPEP, LRBA, LYPLA1, MAN1A1, MAP3K4, MAP3K5, MAPK1, MAPRE3, MARCHF1, MARCHF7, MARCHF8, MARK2, MARK3,
MBD5, MBNL1, MECP2, MED13L, MED15, MED27, MEF2A, MGME1, MGST3, MICALL2, MMS19, MMS22L, MPZ, MSI2, MTHFR, MYO1D, MYO3B, NAA11, NALF1, NAV1, NBEAL1, NCAM2, NCAPD2, NCOA2, NDC80,
NDE1, NDUFV3, NEK7, NF1, NFAT5, NFATC3, NFE2L2, NFIB, NIBAN2, NIPBL, NLRP1, NONO, NPLOC4, NR2C2, NRAS, NSD3, NSMAF, NUCB2, NUCKS1, NUP133, NVL, OGA, P2RX1, PARP4, PCBD2,
PCM1, PCMTD1, PCYT1A, PDCD6IP, PDLIM7, PDS5A, PDSS2, PEAK1, PEX6, PGPEP1, PHF20, PHF21A, PHIP, PI4KA, PIGL, PIP4K2A, PIP5K1C, PKN1, PLCL1, PLIN2, PNKD, PNKP, POM121, POU6F2, PPARGC1B,
PPP1R12B, PPP2R5E, PPP3CC, PPRC1, PRKAG1, PRKAR2B, PRKCB, PRKCQ, PRKCSH, PRKN, PRR11, PRR16, PSMD11, PSMD4, PTK2, PTOV1, PXK, QRICH1, QTMAN, R3HDM2, RAB1A, RAB31, RABEP1, RABGAP1L, RAD51B,
RALA, RAP1A, RASA2, RBBP8, RBFOX2, RBM20, RERE, RERG, RFC5, RHEB, RILPL2, RLF, RNASEH1, RNF111, RNF2, RORA, RPAP2, RPL14, RPL5, RPRD1A, RPS6KA3, RPS6KC1, RSRP1, RUNX1, SAMTOR,
SASH1, SCAND3, SCAP, SDCCAG8, SDF4, SDHB, SEC22A, SECISBP2L, SENP6, SENP7, SERP1, SETD2, SETD3, SETD5, SF1, SF3B1, SGMS1, SH3BGRL, SIMC1, SKA2, SLC13A3, SLC19A1, SLC25A16, SLC25A20, SLC25A33,
SLC29A2, SLC35F5, SLC44A5, SLC6A4, SLCO2B1, SLF1, SLTM, SMG5, SNRPD2, SNU13, SNX13, SNX14, SNX19, SNX29, SNX9, SORCS1, SOS1, SP3, SPAG9, SPCS3, SPG11, SPIRE1, SPPL2A, SPRED1, SPRED2,
SPTBN1, SRP54, SRPK2, SSBP2, SSR2, ST3GAL1, ST6GAL1, ST8SIA6, STAT1, STAT5A, STAU1, STIL, STIM1, STIM2, STON2, STRBP, STRIP2, STX7, STXBP5, SUMF1, SWI5, SYAP1, SYCP2L, SYNJ1, TAB2,
TAB3, TAF15, TAF2, TAPT1, TASOR2, TAX1BP1, TBCE, TBL1X, TCERG1, TCF7L2, TENT2, TEX10, TFPI, TLK2, TMEM120B, TMEM135, TMEM192, TOMM20, TOP2B, TP53BP1, TPGS2, TRIM44, TRIM66, TSC1, TTL,
TTLL7, TUSC3, TUT4, TXNDC16, TXNIP, TYRO3, UBE2B, UBE2D3, UBE3C, UBR3, UBXN2A, UBXN4, USP24, USP54, USP8, UTRN, VIRMA, VPS13C, VPS41, VPS54, VWDE, WDR27, WDR33, WDR36, WIPI2,
WSB1, WWOX, XPNPEP3, XPO7, XPR1, YES1, ZC3H12C, ZCCHC7, ZDHHC14, ZDHHC17, ZEB2, ZFAND6, ZFR, ZNF106, ZNF280B, ZNF445, ZNF586, ZNF618, ZNF706, ZNF782, ZNF846, ZRANB2

Down-regulated or lower (500):
AAK1, ABCC4, ABCF1, ABHD2, ABL1, ACAD9, ACLY, ACSS2, ADAMTS3, ADIPOR2, AEBP2, AGO4, AGPAT3, AHCTF1, AK8, AKAP11, ALDH1A2, AMBRA1, ANK1, ANKRD10, ANKRD11, ANKRD13C, ANO6, ANP32B, AP1G1,
APTX, ARHGAP21, ARID1B, ARID3A, ARL13B, ARL15, ARL5A, ASPM, ATAD2, ATAD3A, ATF5, ATF7IP2, ATP2A2, ATP2B1, AVL9, BBX, BCOR, BDP1, BIN3, BIRC6, BMAL2, BRD4, BRIX1, CALR, CANX,
CAPZA1, CARS1, CCAR1, CCDC12, CD2AP, CDC14A, CDC42, CDC45, CDK13, CDK6, CDYL, CEP135, CEP170, CERS6, CHCHD2, CHD1, CHD4, CHD9, CHST11, CLIP1, CLTC, CNOT10, COX5A, COX6A1, CPSF7,
CREBBP, CSNK1A1, CTNNA1, CTPS1, CTSD, CUL1, CUL3, CUTA, CXXC5, DARS1, DBT, DCAF10, DDHD1, DDX56, DEAF1, DENND1A, DENND4A, DHCR24, DHCR7, DHRS3, DHX15, DIAPH3, DIP2A, DIP2B, DKC1,
DNAJA1, DNAJC2, DNMT3B, DPY19L1, DST, DYNC1H1, E2F3, ECE1, ECSIT, EGLN3, EHD2, EIF1, EIF2B3, EIF2S3, EIF3A, EIF3H, EIF3I, EIF4B, EIF4G1, EIF4G3, ELOF1, ELOVL5, ELP4, ENO1, EPN2,
ERC1, ESRRB, FAM13A, FAM178B, FAM193A, FANCD2, FARSB, FASN, FBXL13, FBXO11, FBXO42, FCGR2A, FDFT1, FDPS, FHIT, FKBP8, FLNA, FLNB, FNBP1, FNBP4, FNDC3B, FOXK2, FRRS1, FTH1, GAPDH,
GAPVD1, GARRE1, GDI2, GOLGA2, GPCPD1, GPHN, GRB10, GTF2IRD1, GYPE, HBA2, HBE1, HBG1, HBG2, HBZ, HDAC1, HEATR1, HECTD4, HMGCR, HMGCS1, HNRNPR, HNRNPU, HSP90AA1, HSP90B1, HSPA4, HSPA5,
HSPA8, HSPA9, HSPB1, IARS1, IGF2BP3, IKZF1, IMMP2L, IQGAP1, ITCH, ITFG2, JARID2, JMJD1C, KANK2, KARS1, KAZN, KDM2A, KDM4B, KEAP1, KIF13A, KIF2A, KIF5B, KLHDC10, KLHL20, KNOP1, KPNA3,
KRT8, KSR1, KTN1, LDB2, LDLR, LEPROT, LMAN1, LMBR1, LNPK, LPIN1, LRRC61, LRRFIP1, LSM14A, LSM4, LTBP1, LYRM2, MAGT1, MAP7, MARCHF3, MARK4, MBOAT2, MBOAT7, MCM3AP, MCM4, MCM8,
MCPH1, MDN1, MED13, MED14, MELK, METTL8, MFN2, MIA3, MICAL2, MKI67, MLLT10, MLXIP, MOB1B, MORC2, MRPL4, MRTFA, MTDH, MTHFD1L, MTMR9, MUSK, MVD, MYLIP, MYO6, MYO9B, NCALD,
NCOA3, NDFIP1, NEDD4L, NETO2, NFATC2IP, NFIA, NGLY1, NOL10, NOL11, NOL7, NOSTRIN, NPAT, NPEPPS, NPM1, NPRL3, NR6A1, NRDC, NRIP1, NSD2, NUP107, NUP210, NUP214, NUP93, NUP98, NUS1,
ORC3, OS9, OSBP, OSBPL9, P4HB, PABPC1, PARD3, PCDH9, PCDHB16, PCSK6, PDE4DIP, PDE8A, PDIA6, PDPK1, PDXDC1, PFKFB3, PHACTR2, PHACTR4, PHF19, PICALM, PITPNB, PITRM1, PLCB1, PLCD1, PLD3,
PMEPA1, PPARD, PPIA, PPIB, PPP4R3B, PPP6R2, PRKCA, PRKDC, PRRC2B, PRRC2C, PSMA1, PSMD2, PTBP2, PTGES2, PTH2R, PTK2B, PTMA, PTPRB, PTTG1IP, PUS7, PUS7L, QPCTL, R3HDM1, RAB11FIP1, RAB28,
RAB3GAP2, RALGAPA1, RANBP1, RANBP9, RAP1B, RAPGEF1, RBM15, RBM6, RBMX, RBPJ, RCOR1, REEP3, REPS1, RHAG, RHOA, RHOT1, RNF157, RNF168, RNF38, RNGTT, RNPS1, RO60, ROCK2, RPL35, RPL38,
RPL8, RPLP1, RPS14, RPS15, RPS16, RPS19, RPS2, RPS29, RPS3, RPS6, RRM1, RSF1, RTN4, SACK1A, SAMSN1, SCAF4, SCAF8, SCAI, SCARB1, SEC14L1, SEMA4B, SERINC5, SLA2, SLC1A5, SLC20A2,
SLC25A21, SLC25A23, SLC25A37, SLC25A42, SLC2A1, SLC2A3, SLC38A1, SLC6A6, SLC6A8, SLC7A1, SLC9A1, SLF2, SMARCC1, SMC4, SND1, SNRPB, SNX3, SOAT2, SOX6, SPTA1, SREBF2, SRRM2, SRSF4, SSBP4, ST3GAL2,
SYNJ2, TAC4, TAF1, TANGO2, TANGO6, TAOK3, TBL1XR1, TCF12, TCP1, TET1, TET2, TET3, TFCP2, TFDP2, TFR2, TFRC, TGFB1, TGFBR3, TIAM2, TIMP1, TLE5, TM9SF4, TMBIM6, TMC6, TMEM116,
TMEM131L, TMEM165, TMEM209, TMEM230, TMEM245, TMEM41B, TMEM87A, TNIK, TNPO1, TNRC18, TPD52L1, TPM3, TPM4, TPR, TRAPPC10, TRIM24, TRIM27, TRUB2, TSLIG1, TTC28, TTLL10, TULP3, TYK2, TYW1, TYW1B,
UBA2, UBA52, UBC, UBE2G2, UBE2H, UBE2L3, UBE4A, UBE4B, UBN2, UBR1, UBR2, UFD1, URI1, URM1, USP15, USP4, UTP14A, VCL, VEGFA, VMP1, VPS13B, VPS13D, VPS45, VPS72, WAC,
WASF2, WDHD1, WDR1, WDR59, WDR70, WWP2, XPO5, XRCC6, YARS1, YIPF6, YTHDF2, YWHAB, YWHAG, ZBTB20, ZBTB38, ZDHHC5, ZFC3H1, ZFPM1, ZFPM2, ZFYVE9, ZKSCAN1, ZMYM4, ZNF148, ZNF318, ZNF367
